Organism: Homo sapiens
Source: Harmonizome dataset Tahoe Therapeutics Tahoe 100M Perturbation Atlas
Set type: drug perturbation
Association: gene-drug perturbation associations by differential expression of gene following drug perturbation
Measurement: gene expression by RNA-seq

Increased expression (75):
EXT1, TRIO, IGFBP3, EGFR, STC1, PLOD2, SDK1, SBF2, RICTOR, USP34, HSP90B1, ELL2, GOLGA4, SERPINE1, KMT2C, EZR, NCOA3, ITGB1, ERO1A, STK24, LUC7L3, NDRG1, ZMYND8, LRRFIP1, RPL12,
PABPC1, SPAG9, P4HB, GARS1, TPT1, KMT2E, FTL, YBX3, PRRC2C, TPM4, FTH1, HMGCS1, ARID4B, DSCAM, PTPRK, VIM, PDE4D, ALCAM, NFAT5, ZFAND3, ANKRD12, CTNND1, SPTBN1, NIPBL, RAB7A,
RPS8, PTK2, ANKRD17, GPRC5A, IGF2BP2, UBR5, AGAP1, MYO10, MYO1E, ROBO2, HSPA5, GBE1, WSB1, VMP1, NAMPT, HNRNPC, SEC31A, CEMIP, FNDC3B, DENND1A, KTN1, SEMA3A, SLTM, HSP90AB1, GRB10

Decreased expression (56):
GAPDH PTMA UBC HNRNPA2B1 NRG3 IMMP2L HSP90AA1 ZBTB20 ANXA2 MYH9 NUP58 ARID1B RLF ADAM10 RTN4 ACTN4 SLC2A3 RPS27A RPS6 LDHA DST SMYD3 RPL23 CALM1 LPP
TMTC2 POLR2A PARD3 ARID2 TMSB10 MT2A SRPK2 PGK1 GPC6 FN1 ATP2B1 ARHGEF12 SETD5 CD44 RPL31 CCNI EEF2 WAC PKM HMGA2 RPLP1 RPS3 RBPJ ENO1 PRKCA
AKAP12 MYO6 LRBA CXCL8 ASPH ZNF292

Set: Dapagliflozin_NCI-H596
Dapagliflozin perturbation in NCI-H596 cell line (Tahoe Therapeutics)
